Gene list: LJP006 SKBR3 24H-BMS-345541-10
Species: Homo sapiens
Database: Enrichr library LINCS L1000 Chem Pert
Set type: genes differentially expressed after treatment with a drug or compound
Resource: https://clue.io/

Up-regulated or higher (126):
ADD3, ADH1B, AKAP12, AKR1C1, AKR1C2, ALDH5A1, ANGPT1, AP1S2, AP3S1, APOA2, APOB, APOE, ARHGAP15, ATF3, BID, C3, C6orf62, CA4, CADM1, CALB1, CCL20, CCN2, CD3D, CELF2, CEMIP,
CFB, CLC, COL1A1, COL4A5, COL6A1, CORO1A, CPA3, CRELD2, CSRP2, CTSG, CYBRD1, DEPTOR, DKK1, DLX2, DSP, DUSP1, EGR1, ELL2, EPHA3, ERBB4, F13A1, F2RL1, FAM107A, FAM8A1, FBN1,
FGFBP1, FHL1, FKBP5, FN1, FOXC1, FOXD1, FST, FZD7, GADD45B, GPC3, GSN, H2BC8, HACD1, HOXA5, HP, HSD11B2, HTRA1, IER3, IFITM1, IGFBP3, IL2RG, IQCK, ITGA4, ITM2A, ITM2C,
KLF9, LAMP3, LCN2, LOX, LRRC17, MAOA, MARCHF6, MBD4, MBNL2, MCL1, MDK, MIR22HG, MPO, NR4A2, NUAK1, PAM, PCDH7, PERP, PNPLA4, POSTN, PPP1R3C, PRG2, PRPF4, PTGS1, PYCARD,
QPRT, RBP4, ROBO1, S100P, SEPTIN6, SERPINA1, SERPINF1, SLC7A8, SMC1A, SRPRA, STC1, STK26, TENT5A, TF, TGFA, TGFBR2, THBS1, THBS4, TIMP3, TNNC1, TSPAN1, TXNIP, WFDC2, XIST, ZBTB16,
ZNF91

Down-regulated or lower (94):
AKT1 DDX3Y CCDC47 TXNRD1 RBM38 PFKP FGFR2 KRT7 B4GALT5 SRSF6 PCNA CHMP7 CASC3 DHRS2 FASN CALM1 ALCAM PRSS2 MTHFD2 DNAJB1 CCND1 TACSTD2 CDC25B MLPH CDK1
NUCKS1 BLCAP ARL4C CEP15 TOP2A OPN3 SCGB1D2 PDLIM2 KMO EIF1AY SQSTM1 PPIF SLC5A6 ADO CA2 SREBF1 FUS SHC1 TFAP2C LIMCH1 JCHAIN CRIP1 ETS1 MKNK2 MFHAS1
HSP90AA1 AHNAK CCT3 XBP1 PNP RAE1 INHBB CANT1 EEF1D VAPB SPINT2 DEGS1 MALT1 IFI6 NKX3-1 WIPF2 KDM5D MAMLD1 MED24 DNAJA3 SLC25A37 BCL6 RRBP1 ZMIZ1 PSMD3
VIM NPY CYB561 HSPA1A P4HB TXLNA SCGB2A2 CSTF1 LRIG1 RPS4Y1 PLAU NUP62 ARPC1B CSE1L MSL1 ICMT ZNF217 KRT15 ATP1B1
